# sodium phenylbutyrate

Organism: Homo sapiens
Source: DSigDB
Evidence: expression signature from Connectivity Map microarrays

Up in HL60 cells (17):
- TRIM22 (tripartite motif containing 22)
- TMEM243 (transmembrane protein 243)
- FZD2 (frizzled class receptor 2)
- ATP1B1 (ATPase Na+/K+ transporting subunit beta 1)
- CYP1B1 (cytochrome P450 family 1 subfamily B member 1)
- MCUB (mitochondrial calcium uniporter dominant negative subunit beta)
- TCF4 (transcription factor 4)
- PLAGL1 (PLAG1 like zinc finger 1)
- MARCKS (myristoylated alanine rich protein kinase C substrate)
- IFI16 (interferon gamma inducible protein 16)
- KRCC1 (lysine rich coiled-coil 1)
- HLTF (helicase like transcription factor)
- ARMCX3 (armadillo repeat containing X-linked 3)
- WASF1 (WASP family member 1)
- LINC00273 (long independently transcribed non-coding RNA 273)
- FYN (FYN proto-oncogene, Src family tyrosine kinase)
- CCNG2 (cyclin G2)

Up in MCF7 cells (1):
- ZNF217 (zinc finger protein 217)

Down in PC3 cells (8):
- RBM39 (RNA binding motif protein 39)
- PTBP3 (polypyrimidine tract binding protein 3)
- ZFP36L2 (ZFP36 like 2 zinc finger CCCH-type)
- UBE2G1 (ubiquitin conjugating enzyme E2 G1)
- SCAF8 (SR-related CTD associated factor 8)
- DDX17 (DEAD-box helicase 17)
- IDS (iduronate 2-sulfatase)
- FZD8 (frizzled class receptor 8)

Up in PC3 cells (1):
BTG3
